Organism: Homo sapiens
Source: Harmonizome dataset Carcinogenome Chemical Perturbation Carcinogenicity Signatures
Set type: small molecule perturbation
Association: gene-small molecule perturbation associations by differential expression of gene following small molecule perturbation
Measurement: gene expression by L1000 assay

Increased expression (31):
COQ8A, SLC25A13, EPHB2, KIF5C, RRS1, GNA15, HBA1, WDR7, COMP, EVL, CENPE, NT5DC2, PDIA5, HSD17B11, KDM5D, SNCA, MKNK1, NR1H2, IDH2, SLC25A14, CADM1, RELN, DHRS2, MICU1, FBL,
SCMH1, CLDN3, EIF1AY, SEMA4C, KLHDC3, AURKB

Decreased expression (36):
- AARS1 (alanyl-tRNA synthetase 1)
- DHRS7 (dehydrogenase/reductase 7)
- ASCC3 (activating signal cointegrator 1 complex subunit 3)
- CCNB1 (cyclin B1)
- MSN (moesin)
- COG2 (component of oligomeric golgi complex 2)
- DERA (deoxyribose-phosphate aldolase)
- G3BP1 (G3BP stress granule assembly factor 1)
- CD81 (CD81 molecule)
- GNPAT (glyceronephosphate O-acyltransferase)
- UBE3C (ubiquitin protein ligase E3C)
- VDAC1 (voltage dependent anion channel 1)
- RBM34 (RNA binding motif protein 34)
- DNTTIP2 (deoxynucleotidyltransferase terminal interacting protein 2)
- XPNPEP1 (X-prolyl aminopeptidase 1)
- SMC1A (structural maintenance of chromosomes 1A)
- SRFBP1 (serum response factor binding protein 1)
- TAC4 (tachykinin precursor 4)
- HERC6 (HECT and RLD domain containing E3 ubiquitin protein ligase family member 6)
- CIAPIN1 (cytokine induced apoptosis inhibitor 1)
- WIPF2 (WAS/WASL interacting protein family member 2)
- TOMM20 (translocase of outer mitochondrial membrane 20)
- GGPS1 (geranylgeranyl diphosphate synthase 1)
- ADAR (adenosine deaminase RNA specific)
- TSPAN3 (tetraspanin 3)
- CTSL (cathepsin L)
- LDHB (lactate dehydrogenase B)
- PIK3C2B (phosphatidylinositol-4-phosphate 3-kinase catalytic subunit type 2 beta)
- TBCE (tubulin folding cofactor E)
- TCN1 (transcobalamin 1)
- GPC3 (glypican 3)
- TUBB6 (tubulin beta 6 class V)
- GSDME (gasdermin E)
- DDB2 (damage specific DNA binding protein 2)
- CARMIL1 (capping protein regulator and myosin 1 linker 1)
- HOMER1 (homer scaffold protein 1)

Gene set: CRCGN015_MCF10A.WT.HP_24H:D22
n,n-dimethyl-n'-[3-(trifluoromethyl)phenyl]urea 96.55 um perturbation at 24 h in MCF10A.WT.HP (Carcinogenome)
